# MGS1177 Murine adult heart Hmgn5 overexpression v WT GSE63530

Organism: Mus musculus
Source: Enrichr library SysMyo Muscle Gene Sets
Set type: genes differentially expressed in disease samples or models against controls
Resource: http://sys-myo.rhcloud.com/

Up-regulated or higher (203):
Tmbim1, Ptx3, Bmx, Cd302, Klhl29, Tnfrsf12a, Serping1, Pdk3, Abat, 1500009L16Rik, Aplp1, Maff, C1qtnf6, Nppa, Trnp1, Serpina3n, Rasgef1a, Aspscr1, Aspn, Casp12, Psca, Comp, Nox4, Cdh22, Clic5,
A330048O09Rik, Eln, Thbs4, Dbn1, Pdlim7, Tmem43, Cyb5r3, Cd24a, Lman1l, Mst1r, Serpine1, Zfp105, Itih4, Synpo2l, Ankrd1, Vsig4, Fbln2, Cd9, Nlrc3, Bace2, Mafk, Nbl1, C1qtnf7, Mllt11, Omd,
Angptl7, AI593442, Ccdc68, Clu, Fgf21, Mfge8, Pir, Iah1, Medag, Fhit, Spp1, Dap, Clec4d, Shisa4, Cnn1, Lrp8, Fibin, Rras, Crlf1, Spsb4, Panx1, Ahnak2, Pcolce2, Fstl3, Fzd2,
Hspa2, Anxa8, Bgn, Pacrg, Acta2, Rnd1, Olfml1, 1700025G04Rik, Coxfa4l3, Ero1a, Mgp, Rrp12, Lgals3bp, Arfgap3, Cfh, Me2, Serpinf1, Nupr1, Slc66a3, Uchl1, F2r, Mmp2, Tgm2, Zscan18, Qpct,
Plcxd2, Chn2, Lbp, Snx7, Timp1, Ulk3, Grip1, Col4a3, Chi3l1, Ildr2, Rhoc, Igfbp7, Tspan17, Erc2, Ccn2, Rab40b, Map1a, Nmrk2, Lgals3, Zyx, Slc41a2, Cdr2, Stbd1, Otulin, Acta1,
Efhd2, Aldh1a1, H2bc4, 2200002D01Rik, Bdh2, Prkag2, Pwwp3b, Fxyd6, Lrp11, Fam124a, Smoc1, Tuft1, Rnase4, Ppm1e, Map6, Anxa1, Ttll7, Apoh, Itgb5, Thbs1, Col8a1, Adam9, Serpinb9b, Tmem62, Carhsp1,
Ltbp2, Pou3f1, Svep1, Thbs3, P3h2, Ctsk, Apod, Icam1, Ogfrl1, Tgfb2, Tgfb3, Postn, Frzb, Stx11, Mfap5, Ctla2a, Dpysl3, Rbp1, Mical1, Mfap4, Hmgn3, Id2, Nuak1, BC022687, Myoc,
Shisa3, Ccn5, Cilp, Tdrkh, Pfkp, Enpp1, Itgbl1, Trim47, Zdhhc2, Pon2, Fhl1, Itih2, Ehd4, Anxa4, Cela1, Zfp37, Sv2b, Mthfd2, 1110046J04Rik, Fbxo17, Mtmr12, Mtmr11, Lrp1, Igfbp6, H1f2,
Sema3d, Sphk1, Calhm5

Study: GSE63530
